MGS271 Murine prim myotube 24h diff v 0h diff GSE10424
Mus musculus, Enrichr library SysMyo Muscle Gene Sets

Study: GSE10424
Set type: genes differentially expressed in disease samples or models against controls
Resource: http://sys-myo.rhcloud.com/

Up-regulated or higher (171):
Aco2 Stx4a Rtn2 Ate1 Crip2 Ralgps2 Sh3glb1 Pdlim3 Ptp4a2 Nsdhl Sgca Ibtk Casq2 Pfkm Ric8a Ndufb9 Rb1 Fyn Mtfr1l Itm2a Nfu1 Msmo1 Zfp568 Il6st Sesn1
Erbb3 Spcs1 Dnajc5 Eepd1 Ndrg4 Herpud1 Rragd Phka2 Fhod3 Cmbl Ttc3 Hmgcs1 Tspan3 Aamdc Adgrg1 Zdhhc14 Smtn Kpna1 Hipk3 Raf1 Arl6ip5 Sh3bgr Tmbim1 Lrrn1 Cyb5r1
Gnpat Spast Nnt Fyttd1 Atp2a1 Mrpl53 Chrng Rab12 Sap30 Cacng1 Edem3 Ogn Mvd Il12a Tmem62 Ubxn4 Fech Nkiras1 Dlgap4 Pitx2 Apbb1 Plpp1 Hrc STXBP3A Zfp106
Plekho1 Gamt Capn3 Tubb2a Slc12a2 Tbx15 Tspan13 Tspan33 Patj Thop1 Fem1a Dnajb2 Ldb3 Agl Selenos Reep1 Spryd4 Sema3c Pkia Sypl1 Sgcb Tmem38b Chrna1 Bcl6 Atp5mj
Ckb Acsl4 Hibadh S1pr1 Twf2 Zfp30 Ldlr Tuba4a St3gal5 Ssx2ip Cdh13 Atp6v1d Bex1 Serf2 Atp2a2 Strn3 Flcn Tnni2 Spart Sucla2 Chrnd Tnnt2 Dnajc7 Ybx3 Stam
Tnnt3 Apobec2 Ak1 Pdhb Cd164 H2bc4 Ubac1 Gpc1 Gga2 Inppl1 Actn3 Dyrk1a Anks3 Atf6 C1qtnf3 Acadl Usp2 Mast3 Arl4a Cox17 Cryab Bag1 Pvr Mllt11 Dld
Fndc1 Psen2 Gatm Pgam2 Ppp1cb AI464131 Ckm Kctd9 Srpk3 Atp6v1c1 Pld3 Ctsf Limch1 Ranbp9 Myog Cfl2 Myh3 Hspb2 Pstpip1 Cacna2d1 Josd2
